# CPC006 A549 6H-lde225 (nvp-lde225)-10.0

Organism: Homo sapiens
Source: Enrichr library LINCS L1000 Chem Pert
Set type: genes differentially expressed after treatment with a drug or compound
Resource: https://clue.io/

Up-regulated or higher (36):
- ADD3 (adducin 3)
- ADH5 (alcohol dehydrogenase 5 (class III), chi polypeptide)
- AKAP13 (A-kinase anchoring protein 13)
- ARHGAP33 (Rho GTPase activating protein 33)
- ASMT (acetylserotonin O-methyltransferase)
- ATP9A (ATPase phospholipid transporting 9A)
- AURKA (aurora kinase A)
- BEND5 (BEN domain containing 5)
- C2CD5 (C2 calcium dependent domain containing 5)
- C5 (complement C5)
- CACNB2 (calcium voltage-gated channel auxiliary subunit beta 2)
- CBFA2T2 (CBFA2/RUNX1 partner transcriptional co-repressor 2)
- CBLB (Cbl proto-oncogene B)
- CCKBR (cholecystokinin B receptor)
- CCR9 (C-C motif chemokine receptor 9)
- CD6 (CD6 molecule)
- CENPN (centromere protein N)
- CENPS (centromere protein S)
- CHRNA3 (cholinergic receptor nicotinic alpha 3 subunit)
- COPS7B (COP9 signalosome subunit 7B)
- COPS8 (COP9 signalosome subunit 8)
- CPNE6 (copine 6)
- FRMPD1 (FERM and PDZ domain containing 1)
- GPR22 (G protein-coupled receptor 22)
- HBB (hemoglobin subunit beta)
- HEMK1 (HemK methyltransferase 1, mitochondrial release factors N(5)-glutamine)
- IGHM (immunoglobulin heavy constant mu)
- IL16 (interleukin 16)
- ITGA2 (integrin subunit alpha 2)
- NOS3 (nitric oxide synthase 3)
- NOTCH1 (notch receptor 1)
- PAGR1 (PAXIP1 associated glutamate rich protein 1)
- PTPRC (protein tyrosine phosphatase receptor type C)
- REEP4 (receptor accessory protein 4)
- TRIM13 (tripartite motif containing 13)
- WASHC3 (WASH complex subunit 3)

Down-regulated or lower (18):
- ABCB6 (ATP binding cassette subfamily B member 6 (LAN blood group))
- ABCF2 (ATP binding cassette subfamily F member 2)
- ACADL (acyl-CoA dehydrogenase long chain)
- AKR1C3 (aldo-keto reductase family 1 member C3)
- AOX1 (aldehyde oxidase 1)
- CBX8 (chromobox 8)
- CDC42 (cell division cycle 42)
- CNNM3 (cyclin and CBS domain divalent metal cation transport mediator 3)
- DCUN1D4 (defective in cullin neddylation 1 domain containing 4)
- IGSF9B (immunoglobulin superfamily member 9B)
- KLHL21 (kelch like family member 21)
- LHCGR (luteinizing hormone/choriogonadotropin receptor)
- LMX1B (LIM homeobox transcription factor 1 beta)
- MLN (motilin)
- PGRMC1 (progesterone receptor membrane component 1)
- PPP2R5A (protein phosphatase 2 regulatory subunit B'alpha)
- RAB11B (RAB11B, member RAS oncogene family)
- SEC61A2 (SEC61 translocon subunit alpha 2)
